Organism: Homo sapiens
Source: Enrichr library LINCS L1000 Chem Pert
Set type: genes differentially expressed after treatment with a drug or compound
Resource: https://clue.io/

Up-regulated or higher (41):
COX7B TRIM13 IFT74 IGHM MAB21L1 KAZALD1 POU4F3 ANAPC5 CCND2 RNF34 LSM14A IFT122 DECR2 INF2 KCNJ12 HEMK1 HLTF TBC1D1 SPINK2 NRTN TADA3 IL17RC MARS1 C2CD5 IFI44L
PNP ALOX5AP POU4F2 CALY ENDOU APRT HSPG2 IFT81 BRD3OS PTK2B INVS CDC14A IDH2 COX7A2 IMPG1 THRA

Down-regulated or lower (31):
- KIF14 (kinesin family member 14)
- SH3BP5 (SH3 domain binding protein 5)
- RGS2 (regulator of G protein signaling 2)
- CDK18 (cyclin dependent kinase 18)
- C11orf71 (chromosome 11 open reading frame 71)
- PRCP (prolylcarboxypeptidase)
- CORIN (corin, serine peptidase)
- CLDN7 (claudin 7)
- CCDC59 (coiled-coil domain containing 59)
- COLGALT2 (collagen beta(1-O)galactosyltransferase 2)
- GTSE1 (G2 and S-phase expressed 1)
- CHD7 (chromodomain helicase DNA binding protein 7)
- HLA-DMA (major histocompatibility complex, class II, DM alpha)
- EDNRB (endothelin receptor type B)
- DRAM1 (DNA damage regulated autophagy modulator 1)
- SMNDC1 (survival motor neuron domain containing 1)
- LINC01565 (long independently transcribed non-coding RNA 1565)
- TSKU (tsukushi, small leucine rich proteoglycan)
- BAP1 (BRCA1 associated deubiquitinase 1)
- SYK (spleen associated tyrosine kinase)
- TMEM109 (transmembrane protein 109)
- ACKR4 (atypical chemokine receptor 4)
- PSMD9 (proteasome 26S subunit, non-ATPase 9)
- TCERG1 (transcription elongation regulator 1)
- CHI3L1 (chitinase 3 like 1)
- XBP1 (X-box binding protein 1)
- CARMIL1 (capping protein regulator and myosin 1 linker 1)
- ATP2B3 (ATPase plasma membrane Ca2+ transporting 3)
- ADK (adenosine kinase)
- APBB2 (amyloid beta precursor protein binding family B member 2)
- ARID5B (AT-rich interaction domain 5B)

Gene set: CPC001 HA1E 6H-mevastatin-10.0
